Organism: Homo sapiens
Source: KEA3, L1000FWD kinase drug targets library
Content: genes that change under drugs that target the kinase (L1000)

Genes (478):
PTX3, ACP6, GGH, MSMB, PLD3, ACAT2, LEFTY1, SYT1, CHST1, ARG1, SLC4A4, H2AZ2, MN1, NHERF1, CR2, IGFBP3, TPM4, PCSK1, SPIB, CALML3, ICAM1, HMOX1, TNPO1, PCNA, DSE,
CITED2, BGN, WDR7, EVL, GAS7, AQP9, TBC1D4, CASP10, KAZN, AMOTL2, DDIT4, STC2, GPM6B, GATM, IFI16, ARMCX1, SAT1, TFF3, GPM6A, DEPTOR, FBLN5, DNAJC12, CHGB, CCL2, CTSB,
CDKN1C, CD3D, DAB2, BTN3A2, NAE1, IQGAP2, KRT23, ADORA2B, HDAC1, PDZK1IP1, LDOC1, ADH1C, TP63, MARCHF3, PSD3, AQP3, IL11, MAP4K3, SNX10, PMAIP1, COL1A1, TNFAIP3, XIST, ELANE, NTRK2,
CALB2, GPI, ESR1, HSPA8, CST4, CANT1, CHST15, GNG10, SLC16A1, PLSCR3, FLRT3, DDT, SATB2, SPAG4, ANXA10, HSD17B11, THBS2, ANGPT2, TSPAN1, SCGB1D2, STK10, DUSP1, ZFP36L1, MALL, RIN2,
SLC75A1, SCD, LIMCH1, CAMK2N1, CRYAB, VCAN, NRN1, C7, PRAME, SCUBE2, GPNMB, CASP2, AK4, RGS5, GPX2, PON2, FILIP1L, HSD17B2, EIF2S3, PROM1, FGFR2, CD1E, FTH1, RNH1, TKTL1,
SERINC3, MT1F, DHCR24, LSS, CRIM1, SCGB1A1, EIF5B, TSPAN13, EFHD2, TCN1, CTSK, ADH1B, NEFH, KRT19, TMEM164, PLEKHB1, IFT57, DHRS2, RGS4, ELN, CDC42EP3, BCL3, SH3BP4, FOXG1, RRAD,
ST6GALNAC5, DDIT3, GPRC5A, TPSAB1, CBFB, SRSF11, PGF, STAT1, MSLN, RET, MAL, CHST2, TVP23B, PRRX1, HSPA2, KRT14, LPIN1, UGT2B28, S100P, CLEC2B, SQLE, VAT1, S100A7, CLPTM1, CARS1,
ACD, VWF, MFAP4, SFTPC, SYBU, GPX1, CBS, CYB561, COL9A3, NSDHL, FAM162A, PLP1, HSPB8, ACSM3, EPAS1, OSBPL1A, CSF2RB, ZNF185, SEL1L3, TCF25, GLDC, POLG2, COL6A1, LSP1, IL6ST,
CDV3, CAPN2, TM4SF1, RUNX3, TMEM131L, KCTD12, LPAR6, SFTPA2, SLC16A3, UGT2B15, KRT1, LY6D, SF1, ACSL5, NEAT1, NT5E, EMP2, FDPS, FASN, RAB3B, GATA6, HACD1, FKBP5, ZDHHC11, PLAGL1,
IL1R2, GMPR, COL18A1, GLG1, GAS6, CEBPB, BNIP3L, HOXC10, SLC7A5, DGKZ, LTBP1, FN1, CCT6A, IDI1, FABP4, GRB7, IGHD, SCG5, TOX, CHD9, CALD1, DHRS3, SLC35E1, LAPTM4B, LGALS3,
HK2, SLC35G2, HMGCS2, CEMIP, BMAL1, PHGDH, EPHX1, ITPKB, ZBTB16, NQO1, SGSM2, ZNF721, AHSA1, SEMA3C, CA2, FST, LUM, DHCR7, HPGD, GULP1, SIK1, TNS3, ODC1, SLIT2, MAP3K5,
NPTX2, FBLN1, TNFSF10, KCNMA1, COX4I1, ARHGDIB, CYP4F3, NID2, FKBP11, MGP, PIGB, FDFT1, MCM6, CST1, PLCL1, THBD, GLS, KLF6, SHCBP1, CD14, DDX17, TIMM10B, MCL1, ALDOC, PRKACB,
CDH2, PRKD3, DNTT, SHOX2, CD320, RRBP1, HMGB2, SLC39A8, PSMB9, CETN2, ACOT9, MSX1, HEG1, TPBG, ITM2A, RRS1, GABARAPL2, PLAAT4, P4HA1, SOCS2, GBP1, DYNC1LI2, EFEMP1, DCHS1, KRT18,
SLC16A7, CA12, RNF167, CYTH1, BNIP3, HHEX, HMGCS1, KCNK3, CEACAM1, GAD1, SEPTIN11, VDAC1, CLIC5, GZMB, NDNF, SULF1, SST, MFAP5, DHX40, KRT5, SLC2A1, COG2, IRS2, RAB11FIP1, CCND2,
ARHGAP29, NOTCH2NLA, COL10A1, PSMF1, LDLR, TCIRG1, TPD52L1, HMGCR, PFKP, PCSK6, DOCK9, NACC2, CHAC1, ITGAM, THBS1, GLUL, INHBE, IGLL1, ADAMTS1, CDC20, GNAI1, GPX3, PFKL, LYZ, IGFBP5,
PDE8A, NT5DC2, HLTF, PDLIM4, IDH2, WSB1, CXCL14, STC1, TXNL4B, NRIP1, SRSF6, OSBPL10, RELB, DLD, RIPOR2, DBT, CYP2J2, TUBB6, DCN, KCNJ2, ST3GAL5, MSMO1, TSPAN8, TUBA4A, DSTN,
IGFBP4, MYO1F, SERPINA1, CFLAR, SEC24A, CD9, RPS11, CRKL, NRIP3, FMO5, PDE4C, CXCL13, CREG1, TPR, NEDD9, F12, NETO2, CD1B, INSIG1, CD44, SMYD2, MMP12, CXCL5, KIF5B, HBS1L,
BCHE, IFITM1, PLOD2, STUB1, ZFAND1, CYP1B1, PLS3, MMP9, EPS8L2, RAD23B, APLP1, ETNK1, ITM2C, PIK3CD, BMP7, TSPYL5, BIK, PSMB8, PARD3, AOC1, HGF, YWHAB, GOLGA8A, TNS1, FCGBP,
YWHAE, ZDHHC4, JUNB, HS3ST1, TMPRSS2, GPC3, TPSB2, RCBTB2, VAMP2, HLA-DQA1, SLC39A14, MAP1LC3B, DAPK1, TNFRSF11B, L1CAM, MCTP1, POSTN, DIO2, ACTA2, NSMF, SHC1, SLC7A1, CALR, SLC25A14, PLN,
ERBB2, MAP7, VKORC1

Set: EGFR CPC003 HA1E 24H:BRD-K17415526-001-02-7:10
